Gene set: BRD-K93752373
Species: Homo sapiens
Database: Harmonizome dataset LINCS L1000 CMAP Chemical Perturbation Consensus Signatures
Set type: small molecule perturbation
Association: gene-small molecule associations by differential expression of gene following small molecule perturbation
Measurement: gene expression by L1000 assay

Increased expression (170):
METTL25B, PSMB8, ADGRG1, EGLN3, DGKA, POLM, SPON2, PDZRN3, S100A4, MYO3A, LY6E, EFNA4, COL7A1, DLX4, MED12, ECH1, GALT, AHNAK, LAMA5, SMARCC2, DPEP3, ABCG1, ROR2, ZMYND8, LAMA4,
CAVIN3, HSPG2, IGF1R, PGAP4, CBLC, ZNF334, APOBEC3C, AMDHD2, TMEM74B, IFT140, RUFY2, POPDC3, POPDC2, CDKN2A, CSPG4, NDE1, LRFN3, CC2D1A, ERBB3, VWA1, NDUFAF3, PLEKHS1, C1QTNF3, ITGA5, SPG11,
TBX1, ZKSCAN7, WNT5B, DNPH1, SSPN, MYO9B, NT5C, RGS20, AKR1C3, RASL12, FHIP2B, IFI16, LSP1, CELSR1, PTPRG, WIZ, DKK3, NBL1, FXYD5, NPR2, WNT2B, BAZ2A, NOD2, LRP4, INHBB,
REC8, ATXN1, HDAC9, TGFBI, PAFAH1B3, ITPR3, CRYBA2, TPRA1, GABRR1, SIGMAR1, PGGHG, TNK2, CYB561D2, ZDHHC8BP, PGLS, IFI35, NCOR2, NPY2R, SNAI2, OXLD1, CPLANE1, IL20RA, ADNP, PXN, PPP2R3B,
NLRP1, NAA80, PTPRU, SNED1, CTDSP1, CST1, GMIP, TNFSF11, DNAJC17, CRIP1, FHOD3, SH3BP4, NUDT2, EPHB6, COLEC12, EPHB4, BHLHE41, TMED1, SP140, SMAD6, AKR1C1, HSF2BP, SPTLC3, FHL2, NME6,
ADAM8, CDC42EP4, CTSF, MEAK7, PTGER2, FLT3LG, TM4SF4, PRDM5, AARSD1, SOX15, MPST, INHBA, ORMDL2, LPP, CARD10, ARAP1, CRYBG2, ITGAX, NELFE, PSG3, GDF11, LAMB4, BCAR3, SFMBT1, NTHL1,
PLEKHF1, HSD17B1, CARS2, AKR1C2, CLNS1A, APEH, SLC4A2, RFXANK, CLEC2D, TRIP10, RRAS2, MAGEA12, LAMTOR2, AMIGO2, DTX2, MTMR7, SZT2, COA3, ACKR4, TRPC1

Decreased expression (184):
MSRA, LGMN, MS4A3, ODC1, HOXA5, DEFA4, SPRING1, BPI, RNASE3, UTP3, DDAH1, FBXO5, RPIA, SLC7A2, CEACAM8, MMP8, MOAP1, ARPC5L, RTN3, KPNA2, CAMP, RNF138, AKIRIN1, TRAF6, PARM1,
PLPBP, DCLRE1B, USPL1, DBF4, CTSG, HHEX, PGLYRP1, TRIM37, RGL1, CDK1, CRYAA, SLC12A3, SUB1, HAO2, MCTP1, CCDC15, AGO3, PTH1R, RMC1, SNCA, PJA2, PRPS1, TFAM, DNASE1L3, DNAJC9,
ZER1, ENTPD7, TNFSF18, ADGRA3, CPE, SLC4A1, NPHS2, BAG5, YRDC, STIL, NOL11, SMC6, STRAP, DDIT3, CSTF3, SRPRB, NOCT, EPHA4, EIF2AK3, USP14, URB2, PPP2R5E, E2F6, RAP2A, CDC6,
RCHY1, PRG2, RBM14, DNM3, GLRX5, TFB2M, CITED2, CADM3, STMN4, CCL20, ELOA, CIT, FOLR2, TSLIG3A, BAG4, C1orf54, FCGRT, GTF3C4, AAK1, DNAJC6, YTHDF1, TDG, GOLPH3L, RGS6, RPS6KB1,
CLINT1, NTAN1, TMEM183A, CLN8, UBE2N, SELE, HOXA4, SLC17A5, CDC27, MTARC1, ENOSF1, BCAS2, BCL2, UTP20, CHUK, HAUS3, ALAS2, CYP4A11, LZTFL1, AGT, ISCA1, G3BP2, EPX, MAPRE1, DNAJC3,
AIF1, PRAMEF10, SUMO1, TACC1, ING3, DEPDC1, TBCC, GCA, VCPIP1, MTPAP, SAA4, PCYOX1, SNIP1, PTP4A1, RRM2, SERPINB10, RLIG1, KHDRBS3, GBA3, NHLH1, SLC22A6, DGCR5, SYP, NCAPG, RIC8B,
CACYBP, AHCTF1, HPD, ATP2B3, STX12, WAS, ERCC6L, CD5L, PPP2R2A, ITIH2, SH3GL2, MKRN2, MS4A6A, EMC3, CAPN7, MAX, AHSP, MAN1A2, GPRC5D, IKZF5, BMP8A, RETN, DDX24, SLA, POLQ,
BTBD1, YES1, EAF2, BRINP2, AQP1, HJURP, CCL14, IL18RAP, UBA5
